CPC006 RMGI 6H-BRD-K94325918-10.0
Homo sapiens, Enrichr library LINCS L1000 Chem Pert

Set type: genes differentially expressed after treatment with a drug or compound
Resource: https://clue.io/

Up-regulated or higher (68):
- CRLF2 (cytokine receptor like factor 2)
- CUL4B (cullin 4B)
- KAT6A (lysine acetyltransferase 6A)
- ASAP3 (ArfGAP with SH3 domain, ankyrin repeat and PH domain 3)
- ADH5 (alcohol dehydrogenase 5 (class III), chi polypeptide)
- AMZ2 (archaelysin family metallopeptidase 2)
- CCL5 (C-C motif chemokine ligand 5)
- FGFR2 (fibroblast growth factor receptor 2)
- KHDC4 (KH domain containing 4, pre-mRNA splicing factor)
- ARHGAP25 (Rho GTPase activating protein 25)
- DENND2D (DENN domain containing 2D)
- PPP1R7 (protein phosphatase 1 regulatory subunit 7)
- ESR1 (estrogen receptor 1)
- CNOT8 (CCR4-NOT transcription complex subunit 8)
- ERLIN1 (ER lipid raft associated 1)
- PIP4K2B (phosphatidylinositol-5-phosphate 4-kinase type 2 beta)
- AFF3 (ALF transcription elongation factor 3)
- BAHD1 (bromo adjacent homology domain containing 1)
- RFNG (RFNG O-fucosylpeptide 3-beta-N-acetylglucosaminyltransferase)
- PWP1 (PWP1 homolog, endonuclein)
- CCHCR1 (coiled-coil alpha-helical rod protein 1)
- IKBKE (inhibitor of nuclear factor kappa B kinase subunit epsilon)
- HAO1 (hydroxyacid oxidase 1)
- HLF (HLF transcription factor, PAR bZIP family member)
- EIF2B3 (eukaryotic translation initiation factor 2B subunit gamma)
- DYNLT1 (dynein light chain Tctex-type 1)
- GAPDH (glyceraldehyde-3-phosphate dehydrogenase)
- GBX2 (gastrulation brain homeobox 2)
- FAM149B1 (family with sequence similarity 149 member B1)
- FXR1 (FMR1 autosomal homolog 1)
- CGGBP1 (CGG triplet repeat binding protein 1)
- PTK2B (protein tyrosine kinase 2 beta)
- DCHS2 (dachsous cadherin-related 2)
- ABCA5 (ATP binding cassette subfamily A member 5)
- ERAP1 (endoplasmic reticulum aminopeptidase 1)
- C5 (complement C5)
- HERC6 (HECT and RLD domain containing E3 ubiquitin protein ligase family member 6)
- CIB2 (calcium and integrin binding family member 2)
- B3GALT1 (beta-1,3-galactosyltransferase 1)
- CDC40 (cell division cycle 40)
- DNAL4 (dynein axonemal light chain 4)
- NOP14-AS1 (NOP14 antisense RNA 1)
- CROCC (ciliary rootlet coiled-coil, rootletin)
- GBP2 (guanylate binding protein 2)
- APBA1 (amyloid beta precursor protein binding family A member 1)
- CST8 (cystatin 8)
- KIF5C (kinesin family member 5C)
- ANKRD12 (ankyrin repeat domain 12)
- UBE3C (ubiquitin protein ligase E3C)
- HLTF (helicase like transcription factor)
- LOXL1 (lysyl oxidase like 1)
- CSF2RA (colony stimulating factor 2 receptor subunit alpha)
- ICMT (isoprenylcysteine carboxyl methyltransferase)
- ASF1A (anti-silencing function 1A histone chaperone)
- ADGRB1 (adhesion G protein-coupled receptor B1)
- ARRB2 (arrestin beta 2)
- RGS2 (regulator of G protein signaling 2)
- APOB (apolipoprotein B)
- PLS1 (plastin 1)
- DDX19A (DEAD-box helicase 19A)
- TMCO1 (transmembrane and coiled-coil domains 1)
- TIMELESS (timeless circadian regulator)
- CDHR1 (cadherin related family member 1)
- CCR9 (C-C motif chemokine receptor 9)
- HEBP1 (heme binding protein 1)
- CD81 (CD81 molecule)
- GCAT (glycine C-acetyltransferase)
- FZD7 (frizzled class receptor 7)

Down-regulated or lower (70):
- PRPF18 (pre-mRNA processing factor 18)
- ITGA6 (integrin subunit alpha 6)
- DPY19L2P2 (DPY19L2 pseudogene 2)
- KCTD14 (potassium channel tetramerization domain containing 14)
- KIF18B (kinesin family member 18B)
- SYNRG (synergin gamma)
- IL15 (interleukin 15)
- PIN1P1 (peptidylprolyl cis/trans isomerase, NIMA-interacting 1 pseudogene 1)
- ID4 (inhibitor of DNA binding 4)
- UCP3 (uncoupling protein 3)
- ITGA5 (integrin subunit alpha 5)
- TOX4 (TOX high mobility group box family member 4)
- PRR14 (proline rich 14)
- RRP1B (ribosomal RNA processing 1B)
- ARFGAP1 (ARF GTPase activating protein 1)
- CLTB (clathrin light chain B)
- SHTN1 (shootin 1)
- BAD (BCL2 associated agonist of cell death)
- LEPR (leptin receptor)
- NEU2 (neuraminidase 2)
- JAG1 (jagged canonical Notch ligand 1)
- LSM14A (LSM14A mRNA processing body assembly factor)
- OTOF (otoferlin)
- PCLAF (PCNA clamp associated factor)
- PRR16 (proline rich 16)
- INTS9 (integrator complex subunit 9)
- GZMK (granzyme K)
- PTPRC (protein tyrosine phosphatase receptor type C)
- BEX4 (brain expressed X-linked 4)
- CACNA1I (calcium voltage-gated channel subunit alpha1 I)
- JAKMIP2 (janus kinase and microtubule interacting protein 2)
- CYP2E1 (cytochrome P450 family 2 subfamily E member 1)
- PPIA (peptidylprolyl isomerase A)
- SRCAP (Snf2 related CREBBP activator protein)
- ZKSCAN4 (zinc finger with KRAB and SCAN domains 4)
- RAB11FIP2 (RAB11 family interacting protein 2)
- TCP11L1 (t-complex 11 like 1)
- L1CAM (L1 cell adhesion molecule)
- TGM2 (transglutaminase 2)
- CLCNKB (chloride voltage-gated channel Kb)
- ULK2 (unc-51 like autophagy activating kinase 2)
- ARIH1 (ariadne RBR E3 ubiquitin protein ligase 1)
- HDGFL3 (HDGF like 3)
- CCHCR1 (coiled-coil alpha-helical rod protein 1)
- ACKR4 (atypical chemokine receptor 4)
- POLR2I (RNA polymerase II subunit I)
- LGR4 (leucine rich repeat containing G protein-coupled receptor 4)
- DTX2 (deltex E3 ubiquitin ligase 2)
- TBC1D1 (TBC1 domain family member 1)
- LETM1 (leucine zipper and EF-hand containing transmembrane protein 1)
- EIF5A (eukaryotic translation initiation factor 5A)
- DTNA (dystrobrevin alpha)
- IDH3G (isocitrate dehydrogenase (NAD(+)) 3 non-catalytic subunit gamma)
- ALOX5AP (arachidonate 5-lipoxygenase activating protein)
- COX7A2 (cytochrome c oxidase subunit 7A2)
- IFNW1 (interferon omega 1)
- CAPN9 (calpain 9)
- ARPP19 (cAMP regulated phosphoprotein 19)
- DEFB1 (defensin beta 1)
- HAVCR1 (hepatitis A virus cellular receptor 1)
- NCR1 (natural cytotoxicity triggering receptor 1)
- BMAL1 (basic helix-loop-helix ARNT like 1)
- PPP3R1 (protein phosphatase 3 regulatory subunit B, alpha)
- MLNR (motilin receptor)
- HBB (hemoglobin subunit beta)
- AHCYL2 (adenosylhomocysteinase like 2)
- CDX1 (caudal type homeobox 1)
- TNFRSF25 (TNF receptor superfamily member 25)
- TRAM2 (translocation associated membrane protein 2)
- NPM1 (nucleophosmin 1)
